# SLC1A6

Organism: Homo sapiens
Source: CM4AI KOLF21J CRISPRi Gene Perturbation Atlas, Harmonizome

Up-regulated genes (230):
HAT1, HES3, SUPT16H, KLK15, UBAC2, DNAJC5G, KCNE1, ZNF845, SELENOS, FCN3, SKOR1, NEUROD1, MAS1, GDF7, CSTA, FFAR1, CALHM5, YIPF7, GREB1L, TAF5, GJB1, DCT, SLC17A3, LY6S, AGT,
CD34, DRC1, EIF4ENIF1, PALM2AKAP2, HNF4A, DDI1, THEMIS, TMEM132E, CLRN2, ERMN, KRT15, ZNF579, ANKRD20A1, R3HDML, PF4V1, CFB, GPRC6A, ASTL, PCDHGA3, OLAH, ORM2, CCDC83, GJA3, TAS2R10, ZBTB12,
USP26, SELPLG, C8orf74, ROBO4, TM4SF19, PCYT2, NPC1L1, AGPAT2, C11orf91, CYP2C9, OR2A1, MCHR2, OR6B1, TMPRSS7, GPR149, SSR2, EEF1AKMT4, RASGEF1C, ASCL3, ZNF620, CLEC4A, DMXL2, UGT2A1, DDN, LPL,
CXCR4, CHMP7, LRRC56, OR56B1, CNN2, CD226, POU5F1, PCDHB4, PYHIN1, KIAA1755, RHAG, AMHR2, FXYD4, MYMK, VSX1, NOS2, XRCC6, TREX2, MYO1A, PRR20G, BIRC7, MTG2, NTSR2, OR52N4, SUMF2,
ABCA5, PRICKLE3, GPR6, IMP4, HIF1A, ARHGEF3, XPNPEP2, CFAP99, CSNK2A2IP, GLIS2, GBP6, MYOZ2, ASCL1, CXCR2, UGT2B17, ALOXE3, ALDOB, CXCL11, ANAPC11, C1QTNF9B, SNED1, SLC19A1, ITGAD, FGF21, CDKN1C,
WT1, VWA3A, NUCKS1, OSBPL7, GPRC5A, SLC37A2, TNFSF18, PTGDR2, HLA-DRB5, ARHGAP20, RPL3L, RAB7B, DYNAP, TMEM217, NKX6-2, IRX5, CCDC38, IFT80, CSRP3, SLC36A3, TMEM253, ADCK2, NACAD, SLC2A2, GPR21,
HAPLN2, FOXC1, OR10A6, TPBGL, NPR3, NEU4, AQP6, MAU2, GARIN6, FOXD1, CRTAM, CHRFAM7A, THBD, LETMD1, ANKRD60, TGFB1, TTC9B, CYP4A11, KLK6, RIIAD1, RHOJ, TM2D2, ITGB1BP1, POU4F2, SHTN1,
SMIM22, CLUH, IL37, OVOL1, GARNL3, ZNF436, VMO1, TTC16, BSND, DMRTB1, SPDYE4, SLC39A5, MEGF8, SMPX, TBX20, IHH, C9, FAM187B, SH2D4A, SFXN3, MYH4, R3HDM4, MPL, FOXA1, BIRC5,
MAST3, ZDHHC6, SLC22A14, PDF, NOTCH2NLB, CPA2, OPRK1, GMNC, ERICH4, AKR1A1, NPIPA5, SDR9C7, VSX2, SBSN, GSC, CFAP73, THG1L, TAL2, TAFA3, AMER3, ACKR5, OOSP1, PPP2R5A, CTAGE4, POTEI,
CRNKL1, ARMH2, CFHR4, C17orf113, CCR7
